Organism: Homo sapiens
Source: Harmonizome dataset Tahoe Therapeutics Tahoe 100M Perturbation Atlas
Set type: drug perturbation
Association: gene-drug perturbation associations by differential expression of gene following drug perturbation
Measurement: gene expression by RNA-seq

Increased expression (100):
MT2A, AKAP12, PPP3CA, TM4SF1, STC1, KLF6, WDR43, ERRFI1, HNRNPH1, HDGF, NR4A2, SLC4A7, PHLDA1, NCEH1, GRAMD1B, MSN, GBE1, SRSF5, ELL2, RCOR1, PRRC2C, GPRC5A, AREG, EIF5B, TOP2A,
RPS12, SAMD4A, UBA6, SREK1, RPL37A, TBC1D8, RAB6A, PDLIM5, ITGB5, PCBP2, EIF3A, PDIA3, CHD1, MEMO1, RPS26, OSMR, PYGL, HNRNPH3, KMT2C, RPS29, CFDP1, ADAM17, KTN1, NUP58, HIVEP2,
ITPRID2, NPC1, PHIP, COPA, FLNB, DCAF7, PNN, RPL10A, TNFAIP8, BCLAF1, CBX3, HLA-A, SP3, RPL21, SMARCC1, ESCO1, TERF2IP, SRSF11, APLP2, RBM25, ANGPTL4, THOC2, PABPN1, AXL, PPIG,
SEC23A, DIAPH1, HNRNPR, VMP1, SYNCRIP, GOLPH3, RASSF8, EGR1, SLC25A3, ITGA6, ATXN3, STRN3, TOMM20, ANKRD12, RBMS2, IARS2, HJURP, RBM26, NKTR, EIF2AK3, ITGA2, EDIL3, MAP4K5, PLS3, WAC

Decreased expression (100):
- GAPDH (glyceraldehyde-3-phosphate dehydrogenase)
- FTL (ferritin light chain)
- HSPA5 (heat shock protein family A (Hsp70) member 5)
- ROBO2 (roundabout guidance receptor 2)
- TXNRD1 (thioredoxin reductase 1)
- RPL19 (ribosomal protein L19)
- FTH1 (ferritin heavy chain 1)
- ACTG1 (actin gamma 1)
- TMSB10 (thymosin beta 10)
- ERO1A (endoplasmic reticulum oxidoreductase 1 alpha)
- RPS4Y1 (ribosomal protein S4 Y-linked 1)
- S100A6 (S100 calcium binding protein A6)
- AP2B1 (adaptor related protein complex 2 subunit beta 1)
- APP (amyloid beta precursor protein)
- PTK2 (protein tyrosine kinase 2)
- NQO1 (NAD(P)H quinone dehydrogenase 1)
- EIF1 (eukaryotic translation initiation factor 1)
- S100A10 (S100 calcium binding protein A10)
- TFPI2 (tissue factor pathway inhibitor 2)
- ANXA2 (annexin A2)
- DOCK4 (dedicator of cytokinesis 4)
- RAD21 (RAD21 cohesin complex component)
- UBC (ubiquitin C)
- MKLN1 (muskelin 1)
- THSD4 (thrombospondin type 1 domain containing 4)
- ASPH (aspartate beta-hydroxylase)
- IFRD1 (interferon related developmental regulator 1)
- HSP90AB1 (heat shock protein 90 alpha family class B member 1)
- LOC112694756 (uncharaterized LOC112694756)
- ASAP1 (ArfGAP with SH3 domain, ankyrin repeat and PH domain 1)
- PDE4D (phosphodiesterase 4D)
- RPLP0 (ribosomal protein lateral stalk subunit P0)
- RPL4 (ribosomal protein L4)
- AHNAK (AHNAK nucleoprotein)
- IER3 (immediate early response 3)
- ARIH1 (ariadne RBR E3 ubiquitin protein ligase 1)
- GULP1 (GULP PTB domain containing engulfment adaptor 1)
- IGF2 (insulin like growth factor 2)
- TRA2A (transformer 2 alpha homolog)
- ZFAND3 (zinc finger AN1-type containing 3)
- GNAS (GNAS complex locus)
- HNRNPA2B1 (heterogeneous nuclear ribonucleoprotein A2/B1)
- KYNU (kynureninase)
- DENND4A (DENN domain containing 4A)
- YBX1 (Y-box binding protein 1)
- RPL8 (ribosomal protein L8)
- CANX (calnexin)
- RERE (arginine-glutamic acid dipeptide repeats)
- RAB7A (RAB7A, member RAS oncogene family)
- LPP (LIM domain containing preferred translocation partner in lipoma)
- TPD52 (tumor protein D52)
- RAB1A (RAB1A, member RAS oncogene family)
- FOSB (FosB proto-oncogene, AP-1 transcription factor subunit)
- CAVIN1 (caveolae associated protein 1)
- MYL12B (myosin light chain 12B)
- RPL34 (ribosomal protein L34)
- FNDC3B (fibronectin type III domain containing 3B)
- EIF4A2 (eukaryotic translation initiation factor 4A2)
- RPS2 (ribosomal protein S2)
- YWHAE (tyrosine 3-monooxygenase/tryptophan 5-monooxygenase activation protein epsilon)
- HNRNPC (heterogeneous nuclear ribonucleoprotein C)
- SVIL (supervillin)
- HMGA1 (high mobility group AT-hook 1)
- ENO1 (enolase 1)
- SF3B2 (splicing factor 3b subunit 2)
- SLC7A11 (solute carrier family 7 member 11)
- RPLP1 (ribosomal protein lateral stalk subunit P1)
- TPT1 (tumor protein, translationally-controlled 1)
- TPI1 (triosephosphate isomerase 1)
- BASP1 (brain abundant membrane attached signal protein 1)
- BTBD7 (BTB domain containing 7)
- CYP1B1 (cytochrome P450 family 1 subfamily B member 1)
- FAM168A (family with sequence similarity 168 member A)
- HSP90B1 (heat shock protein 90 beta family member 1)
- SRGN (serglycin)
- HBP1 (HMG-box transcription factor 1)
- ANKRD11 (ankyrin repeat domain 11)
- SEMA3C (semaphorin 3C)
- VPS13B (vacuolar protein sorting 13 homolog B)
- CUX1 (cut like homeobox 1)
- RPS5 (ribosomal protein S5)
- PM20D1 (peptidase M20 domain containing 1)
- CYRIB (CYFIP related Rac1 interactor B)
- BZW2 (basic leucine zipper and W2 domains 2)
- OSBPL9 (oxysterol binding protein like 9)
- SETD5 (SET domain containing 5)
- EIF4A3 (eukaryotic translation initiation factor 4A3)
- PARD3 (par-3 family cell polarity regulator)
- CDK12 (cyclin dependent kinase 12)
- BMPR1B (bone morphogenetic protein receptor type 1B)
- WIPF2 (WAS/WASL interacting protein family member 2)
- HSP90AA1 (heat shock protein 90 alpha family class A member 1)
- DST (dystonin)
- TMEM131 (transmembrane protein 131)
- RPL26 (ribosomal protein L26)
- DYNC1H1 (dynein cytoplasmic 1 heavy chain 1)
- RPTOR (regulatory associated protein of MTOR complex 1)
- RPS25 (ribosomal protein S25)
- SDC4 (syndecan 4)
- DENND5B (DENN domain containing 5B)

Gene set: Auranofin_NCI-H2030
Auranofin perturbation in NCI-H2030 cell line (Tahoe Therapeutics)
